Mepacrine
Homo sapiens, Enrichr library LINCS L1000 Chem Pert Consensus Sigs

Set type: genes differentially expressed after treatment with a drug or compound
Resource: https://maayanlab.cloud/sigcom-lincs/#/Download

Up-regulated or higher (242):
AIFM1, ABCC4, ST7, MAGEA6, EIF2AK1, CTSO, ATP6AP1, FABP4, TMEM255A, SMIM7, IFI6, SP110, LY86, ISCA1, SPRY4, DUOX2, NR4A2, CD52, MAGEA3, NACC2, MOSPD1, HSD17B6, RAMP1, SUCLG2, GUK1,
RBM8A, TAPBP, CCN1, ACAA1, SERPINB6, RBP1, RRAGD, IFITM2, GNAS, CEACAM6, MCUB, HOXD1, SLCO1B3, ZFPM2, SAP18, IGFBP2, FAM120A, ANXA5, HMGN3, MAOA, NDUFA1, BASP1, P4HTM, PHF10, GOLM1,
SLC1A1, PLAT, GCH1, ZBTB18, SPON2, HDAC1, CDH6, F2R, SC5D, VCAN, TMEM158, LBH, CST1, GCHFR, MX1, RAP2C, ENOPH1, CYP4B1, TMSB15A, DACH1, BMP7, EMP3, ST6GALNAC5, DBI, TST,
FDPS, GREB1, LAP3, WASF1, ADGRF5, ASPN, IFIT1, APOA1, IL7R, AKAP8L, PRDX2, CLGN, CDC14B, ST6GAL1, SQLE, TUBB2A, MX2, PPARG, RHOBTB3, FBP1, IGF1, SCD, DNAJC12, SLC30A1, RDH11,
AQP3, CPVL, ALDH5A1, ALCAM, RGCC, ATP10B, DHCR24, RMND5A, NUP58, ATP6AP2, LYST, GDF15, AEBP1, ACOT9, TAP1, TGM2, NSDHL, FBXL12, THSD7A, IFITM3, FILIP1L, COPS7A, TKTL1, MICU2, APLP2,
CYP51A1, LMO2, RNF43, PNMA1, BST2, COL18A1, PLS1, NDUFB4, MSMO1, MXRA5, WT1, TOX3, UBE2E1, DPYSL3, LAMP3, ATF5, ACAT2, KLK11, WDR26, ANKRD10, PDZK1, HERC5, HSD11B1, BAD, GSE1,
PLIN2, BEX3, ATP6V1D, STC1, ECM1, WLS, TMPRSS2, DAXX, RNF6, TIMP1, CXADR, EGR2, SCML1, AADAC, SERPINB9, RSAD2, SLC44A4, BCAP31, NID1, GSTA4, NPTX2, OASL, NFE2L3, GREM1, ARHGEF3,
KRAS, HTATIP2, CSPG5, BSG, OXCT1, ISG15, ADI1, STXBP2, NMU, IL27RA, P4HA1, QPCT, LEPROT, SERPINF1, YIPF6, RBKS, TRIB2, NUAK1, ADA2, CD93, IRS2, OAS2, HOXC6, ADO, C7,
AOX1, INSIG1, SHROOM2, IFT57, SAMHD1, ODC1, CUTA, AMACR, HERC6, GATA2, TPP1, SMC1A, BAG6, LEF1, AP1S2, KDR, SLC34A2, PHACTR2, PAN2, PTTG1, BBX, ATP6V0B, TSPAN12, IFI27, HSD17B12,
CKB, MAGEA12, SCGB1A1, CREB1, IFITM1, ADIPOR1, HMGN5, TM7SF2, GMPR, CEACAM5, HMGCS1, CYCS, ALDH1A2, CXCL10, MARCKSL1, COL10A1, CDC42EP3

Down-regulated or lower (244):
DNAJB1, MYC, COX7A1, CIDEC, CIAO3, CDS2, XBP1, ATP1A2, TOX, AKR1C1, SNX5, SERPINB2, LTF, COL1A2, PNKP, TRAF3IP2, RGS1, IPO13, ATF4, DNAJC10, HSPA1A, TPD52L1, LCN2, PKD1, PCNA,
RFC4, CLMN, C3AR1, DEPTOR, TAF1D, AZGP1, HSPA6, MAP1A, KCNK2, CRLF1, ADAMDEC1, PMM1, DDIT3, RHOB, ARFIP2, APBB2, NOP56, LUM, GRAMD2B, CCNA2, KRT14, GABRP, ADAMTS5, SCGB1D2, MARCKS,
NR3C1, CXCL12, LRRC1, PFKFB3, FOXD1, MKNK1, VCAM1, EYA2, GSR, CASD1, TCN1, CALML5, CD248, CDCA4, BCR, S100B, DHDDS, NDRG1, VPS37B, MAST4, P2RY14, RRBP1, FOXC1, POLR1E, SCGB2A1,
ID1, CYREN, MT1X, GFAP, NET1, PARP2, SCRG1, FMOD, ARHGAP32, GJA1, STAB1, SLC11A2, CEBPG, FAM107A, DSTN, SRGN, CBS, RPL10, CRYAB, WNT5B, ADA, MRPL12, LAMB3, NFIL3, SOX9,
PRB3, JCHAIN, CUTC, PCK2, GCLM, SYNM, MGP, TES, DCK, IER5, TRIB3, LARP6, DLD, SCGB2A2, CHI3L2, IL1R2, OLFML2A, TIMP4, AMDHD2, YWHAH, XPOT, EIF5, SCAND1, AKR1B10, HAUS4,
NOP53, RBM28, HERPUD1, CXCL8, MTHFD2, ARHGEF2, SMAD1, KRT5, KRT16, WNT5A, CDC37L1, AUTS2, C2CD5, SOX10, PPP1R1A, ADNP, PGGHG, PFN2, SIPA1L1, KLHL9, GAB2, EIF2S2, PDE4DIP, NAMPT, ZBTB16,
LIMK2, TBL1XR1, GDI2, EAPP, SLC4A7, KRT15, MSX1, GABPB1, TSEN2, SLC2A3, SLC7A1, PMP2, PLCB1, DMD, NTRK2, SNX7, PRB4, TCP11L1, IGFBP6, CALML3, UCK2, KLK5, DDIT4, PWP1, MYBPC1,
DSP, SLPI, KIF1B, CLNS1A, CX3CR1, CSTA, ATP8B1, ASNS, ABCG1, TPM2, DHRS2, CADM1, ITGB4, NQO1, JAG1, CA12, BIN1, PTX3, ARPP19, AGAP1, FN3KRP, ATP9A, MCL1, IFRD1, S100P,
PRPF4, APOD, PIP, PHGDH, STATH, KRT17, RSL24D1, POSTN, STC2, SLC7A11, ISLR, KRT81, LPAR1, HMOX1, DDX42, ARHGEF4, DIXDC1, SOD2, NRCAM, RNF24, GPM6B, ARHGAP5, EPB41L1, CEBPB, PTHLH,
LYZ, VLDLR, CFD, PIK3R1, VEGFA, TIMM9, ASPH, AKR1C2, SERPINB5, MATN2, FGF1, TVP23B, FCGBP, COL9A3, RASL10A, EIF4EBP1, TACSTD2, HSPA8, AKR1C3
